# CPC008 VCAP 6H-BRD-K19410523-10.0

Organism: Homo sapiens
Source: Enrichr library LINCS L1000 Chem Pert
Set type: genes differentially expressed after treatment with a drug or compound
Resource: https://clue.io/

Up-regulated or higher (23):
- AKR1C1 (aldo-keto reductase family 1 member C1)
- ARHGAP28 (Rho GTPase activating protein 28)
- ASS1 (argininosuccinate synthase 1)
- BATF (basic leucine zipper ATF-like transcription factor)
- CA12 (carbonic anhydrase 12)
- CACYBP (calcyclin binding protein)
- CBFA2T2 (CBFA2/RUNX1 partner transcriptional co-repressor 2)
- CHRND (cholinergic receptor nicotinic delta subunit)
- CIZ1 (CDKN1A interacting zinc finger protein 1)
- CLPX (caseinolytic mitochondrial matrix peptidase chaperone subunit X)
- CLTA (clathrin light chain A)
- DLGAP1 (DLG associated protein 1)
- DLGAP4 (DLG associated protein 4)
- DSG2 (desmoglein 2)
- EP400 (E1A binding protein p400)
- GMNN (geminin DNA replication inhibitor)
- GRWD1 (glutamate rich WD repeat containing 1)
- KCNF1 (potassium voltage-gated channel modifier subfamily F member 1)
- MSH6 (mutS homolog 6)
- NAXD (NAD(P)HX dehydratase)
- NFIB (nuclear factor I B)
- NOTCH1 (notch receptor 1)
- PAN2 (poly(A) specific ribonuclease subunit PAN2)

Down-regulated or lower (5):
- RAB11B (RAB11B, member RAS oncogene family)
- BIRC3 (baculoviral IAP repeat containing 3)
- RAB31 (RAB31, member RAS oncogene family)
- SMYD3 (SET and MYND domain containing 3)
- HMOX1 (heme oxygenase 1)
